All-Trans Pan-Rar Antagonist Evi1 GSE123255 3
Mus musculus, Enrichr library RNAseq Automatic GEO Signatures Mouse

Study: GSE123255
Set type: genes differentially expressed between conditions of a GEO RNA-seq study

Up-regulated or higher (250):
4930438A08Rik Abca13 Acaca Acp5 Adam17 Add2 Adgre4 Adgre5 Aff1 Agpat5 Agps AI464131 Alas1 Aldh3b1 Alox15 Ap5b1 Apoc2 Arhgef11 Arhgef18 Arl11 Arln Arsa Ash2l Aspa Atf7ip
B4galnt3 B4galt6 Baiap2 BC035044 C1rl Cacna2d2 Camkk1 Cass4 Cbx3-ps6 Cc2d2a Ccdc125 Cd34 Cdk17 Cdr2l Ceacam19 Cebpe Cep164 Cep85l Chd1l Chst13 Chst15 Ciapin1 Cldn15 Clec11a Clstn3
Cmc2 Cntnap2 Col4a1 Creb3l3 Cryga Csgalnact2 Cyp26a1 Cyp26c1 Cyp2b10 D630023F18Rik Dach1 Dbndd2 Dhcr24 Dhx29 Dio2 Dyrk3 Rho Eeig1 Eeig2 Eif4e3 Eif4g3 Eml5 Eng Erbin Espnl
Etf1 Etv5 Ezr Fam111a Fam117a Fam222b Fam234b Fasn Fbxo17 Fbxo27 Fcgr4 Fcnb Fech Filip1 Fmo1 Fnbp1l Folr1 Fzd3 G0s2 G430049J08Rik Galnt18 Gapt Gatm Gba2 Gfi1
Gfod1 Gm12136 Gm13081 Gm14296 Gm14300 Gm1604a Gm2011 Gm21985 Gm2541 Gm37317 Gm7862 Gm9800 Gne Gpr27 Gtf2ird2 Gsr H2-Eb2 Hic1 Hipk2 Hnmt Hp Hspa4l Idh1 Idi1-ps1 Ido1
Ifngr1 Ift80 Igf1r Il11ra1 Ino80c Itch Itpr1 Kbtbd7 Kcnc3 Kctd7 Kif1b Lbr Lgr6 Limd2 Lpcat3 Lrp4 Man2b1 Mapkapk3 Mbd6 Med21 Meis1 Mgll Mtfr1 Mtrex Myh14
Myo7a Ncf1 Ncmap Neto2 Neu1 Nhsl2 Nin Nlrp12 Noct Nphp3 Nr2c2 Olr1 Osgin1 P2ry2 Palm Paqr7 Pcsk9 Pdcd4 Pdlim4 Penk Pex26 Pgd Phkb Phyh Pim1
Plagl2 Plppr3 Pml Polm Ppp2cb Prkcb Prok2 Prps1l1 Prss34 Prtn3 Psen1 Pstpip2 Ptgs1 Ptk2 Qrich2 Rab3gap1 Rarb Rasgef1c Rasgrp2 Rere Rgcc Rhbdl3 Rhou Rilpl2 Rin3
Rnd1 Rpia Rps6ka2 Rtp3 Rusc1 Ryr1 Saxo6 Sbf2 Sc5d Scart1 Scd2 Septin5 Sgms2 Sh3bp5l Sh3kbp1 Slc20a2 Slc25a44 Slc26a10 Slc44a4 Slc49a4 Smad3 Smc6 Smug1 Snai3 Spi1
Spmip6 Spr-ps1 Srebf1 St6gal1 Star Ston2 Swap70 Syk Tbl1xr1 Tchh Tm7sf3 Tmem273 Tmem79 Trim14 Trim29 Trpv3 Ubxn8 Ulbp1 Utp14b Vcf2 Vdr Wdr31 Xk Zfp110 Zng1

Down-regulated or lower (250):
Plxnb2 Ism1 Hpse Pdpn Trpm1 Ptgfrn Mmp13 Cd180 Pld2 B3galnt1 Il7r Cd300ld5 Mpo Prdm16 Ptger4 Synpo Col18a1 Acvr1 Zc3h12c Plbd1 Cpvl Cd300ld3 Zfp783 St3gal2 Nlrp3
Capn5 Tnni2 Zcchc24 Sema6d Ank Neo1 Nt5e Lamc1 Angptl2 Rassf4 Galnt6 Csf1r Slc25a15 Atf3 Myo1e Ppt1 Slc38a7 Gria3 Apol7c Il6st Fnip2 Ly6k C9orf72 Met Pcdh7
Gask1b Lpl Prmt2 Slc6a8 Marchf1 Stac2 Bahcc1 Gem Whrn Nek6 Hcar2 Pid1 Pir Adra2c Selenbp2 Ptprj Hoxa11 Aff3 Itga1 Il2ra C1qtnf6 Parvb Atp9a Slc29a3 Trnp1
Dab2 Vcan P2ry6 Clec4d Npas2 Ephb2 Apbb2 Il6ra Fam43a Fpr2 Emp1 Ms4a2 Jun Rab38 Tfcp2l1 Sh3pxd2b Csf1 Sirpb1c Fyn Tlr2 Cdh1 H2-Q6 Homer2 Tifa Enpp1
Olfm1 Ptpro Cd302 Tsc22d1 Tmem171 St8sia4 Gm128 Plau Ctsc Klhl30 AI607873 Tnfsf12 Rasgef1b Prnp Arhgap12 Fads3 Abcb4 Cacna1b Stox2 Il1rl1 Mr1 Cd28 Cpne7 Cd86 Tnfsf8
Pparg Ndufa12-ps Ephx1 BC021767 Bcl2 Tdrkh Ifi209 Cav2 Igf2bp2 Treml1 Igfbp7 Msr1 Slc27a1 1700025G04Rik Ppm1l Sgpl1 Nrp2 Far2 Ifitm1 Slco2b1 Aopep Sulf2 Tpd52 Gfra1 Fabp5
Gdf15 Kcnk13 Plekho1 Nhsl3 Vwf B4galnt4 Colec12 Gm20056 Rab11fip5 Elovl7 Trim3 P2ry13 Adgra2 Sirpb1a Dok7 Cd74 Rps4l Pi15 Skida1 Plekhm3 Tpm4 Arhgap22 Ctss Slc49a3 Sumf1
Akr1b8 Pde6b Raet1e Sh3glb1 Zfp618 Spp1 Slc15a3 Depp1 Hmgn3 Arhgap24 Btnl9 Mt2 Mecom Shtn1 Wfdc21 Cgn Tceal9 Unc5b Ifi211 Scpep1 Ifitm3 Gpr171 Gm42674 Rasa4 Slc39a14
Klf4 Cspg4 Ms4a6d Akt3 Six1 Chit1 Epas1 Dlgap4 Nlrc5 Col23a1 Sdc4 Tmem268 Cd14 Cdkn2c Rgs16 Bcl2l11 Tns1 Rasgrp3 Mmp12 Satb1 Hbb-bt Clec2i Cnn3 Nckap1 Dse
Trem2 Atp6v0d2 Pdgfb Lrp1 Camk2d Gzmb F13a1 Fam78b Tmem132a Ccr10 Ctsa Hlx Tlr7 Fut7 Tcf4 Cdk18 Cpne2 Lrpap1 Rab3il1 H2-Aa Ccl22 Endou Arhgap31 Tle3 Serpinf1
